Organism: Homo sapiens
Source: BioGRID ORCS
Library: Human Improved Genome-wide Knockout CRISPR Library (CRISPRn, knockout, Cas9)
Format: Pool, negative selection
Genes scored: 18009
Analysis: MaGeCK
Hit criterion: Score.2 (FDR) < 0.2
Study: Tzelepis K (2016), PMID 27760321

Hits (941):
MRPS21, TXNL4A, MCM6, PRPF31, NDUFC2, WDR77, MDH2, RPL37A, UBE2J2, CSTF3, H2AC17, SLC7A5, RBM14, CENPM, WDR74, HYPK, LSM4, RPS8, RPS19, MED27, GRWD1, ALG2, PRMT1, EIF4A3, VCP,
ALYREF, NPLOC4, SF1, ARFRP1, NDUFA13, CNOT4, H2AC14, RPP21, CDS2, PLK1, MDM4, CTPS1, ATP13A1, EIF5A, ZNF217, PCYT1A, CCT3, MFAP1, NLE1, MOCS3, MED24, FPGS, NDUFAF8, SMARCB1, MCM2,
RPL27, NIP7, TSR2, MYB, ARID2, HTATSF1, ZBTB35, RPL13, MRPL21, LAS1L, GTPBP4, POP5, PFDN5, PPP1R8, RBMX, ILF3, CIAO2B, ELAC2, PPP4C, PRPF8, CSNK2B, CCND3, NDUFA2, BCL2, YRDC,
PPWD1, CAPZB, UBE2M, STK11, PPP2CA, AARS1, SRSF2, FASTKD5, MVD, CRNKL1, RPL35, SMU1, SDHC, SUPT5H, WDR75, B4GALT5, RPL8, RRM1, CDC23, RPS7, EIF4A1, ZPR1, WDR43, DNAJC11, HOXA10,
CPSF4, EEF2, SRCAP, CDC27, RPL18, SNRPB, TIMM13, TFB1M, PSMB3, NOP9, LTO1, H2AC15, UTP20, HDAC3, EXOSC8, IMP3, CRCP, SLC5A3, TXNL4B, NDOR1, LIPT2, CPAMD8, NAA20, TOP3A, DDX56,
RAN, POLR3K, MRPL34, GART, NDUFS1, POLR2L, TBCB, MRPL53, POLR1H, RPS11, UMPS, EXOSC9, SF3B5, DNMT1, PRIM1, BRF1, POLD1, UBE2I, LARS2, DMAC1, CNOT3, LSM7, DHX9, CENPC, DHDDS,
NELFCD, NAT10, WDHD1, MRPL57, PSMG4, PDE4DIP, WDR33, UBE2D3, EXOSC4, H2BC3, RANGAP1, ARMC5, SAMD4B, NCBP2, ESPL1, SART3, RPLP0, ECSIT, SNRNP25, RPE, PRPF38A, NDUFB5, EIF3A, PRELID3B, RFC2,
MFN2, RPS20, DTL, PDSS1, RPL27A, CPSF2, DLD, RTCB, TAF1, THG1L, SPC24, SDE2, ING3, COPZ1, SETD1A, RPS18, UBL5, INCENP, PDCD2, FDPS, SMG5, EAPP, LRPPRC, RHEB, GINS2,
TPI1, NOP58, INO80B, ZMAT2, SRFBP1, PFN1, SPTLC2, AATF, AARS2, SLC52A2, ATP5MF, SARS1, SMC4, ALG1, USP7, ARPC4, ZNHIT3, ALDOA, TMED10, PPAT, UBE2G2, TNPO3, FBL, NDUFAF1, COX6C,
ZNF492, WDR18, MCAT, EXOSC3, KIF23, DDX42, RPL36, UTP6, CLP1, TAFAZZIN, CTDNEP1, SLC20A1, MARS1, TRAPPC1, RAD51, UFD1, TPT1, MTIF2, CNOT1, ZWINT, NAA15, MARS2, NDUFB9, SNAPC3, SRSF3,
MED20, DDX54, MRPL28, UFC1, PSMA7, ATP5F1D, PRR13, GEMIN2, STN1, PRMT5, DICER1, ATP6V0C, NSF, RPAP1, TBC1D10C, PGK1, SKP1, WDR24, CYP4F2, SACM1L, LSM5, PAICS, CSNK1A1, CSNK2A1, AIRIM,
EXOC5, ELP5, CDC123, RPL19, KCNJ12, TRAPPC3, NDUFB10, PPIL1, TIMM23, EIF3D, RAB6A, POLRMT, ACSL4, MRPL23, ACIN1, H2BC4, RPS6, GPX4, ERCC3, GTF3C4, HSPA9, SRP19, H2AC11, POLR2H, ACTR10,
LETM1, TELO2, CKAP5, PABPC1, RAD21, BUD31, DDX49, TIMELESS, TRIAP1, POLR2F, NEDD8, MED13L, MRPL47, INTS7, IMP4, CDK6, PSMD3, LONP1, PTPN11, CDC73, PAM16, PSMC4, RPL11, MTA2, CCNK,
SIN3A, VIRMA, KAT8, GAPDH, NANS, TINF2, MRPS11, RPS21, MYH9, RNF20, CENPA, BIRC5, U2SURP, DDX51, GINS1, NUP160, MASTL, PTPA, ARNT, RINT1, TFAP4, RRS1, SF3A3, TAF6, COA6,
RPS3, MTG1, H2AC18, PSMB4, TBC1D3F, INTS8, SMC5, SBDS, MYC, ARL2, RBX1, COPB1, UQCRC1, INO80, SPC25, TRMT112, PSMA5, METTL17, PMPCA, SPOUT1, CSE1L, NARS1, MRPL13, FNTB, COPS5,
GGPS1, RPS16, ALG14, H2BC11, RAD51C, PPA2, INTS9, SNRPD1, RPL3, RPL15, AHCYL1, ABCB7, CDCA2, RTEL1, MIOS, NOP16, DKC1, NOL6, NAMPT, RCC1, CEBPA, SMG6, GPHRA, TUBGCP4, URI1,
ATP6V1G1, PQBP1, CHTF8, RPS12, AUP1, CENPW, SCAP, RPL5, H2AC6, COPA, SRSF1, TUBB, ELP3, TOMM20, IREB2, NHLRC2, NDUFB4, GAB2, KAT6A, HINFP, MTO1, PPP2R3C, POLR2B, NDUFA8, NCAPD3,
TRUB2, ANAPC10, MIPEP, MRPL50, DTYMK, SMARCC1, BRD7, MRPL48, ACLY, H2AC16, NUTF2, C10orf88, RFTN1, MAD2L2, SMC3, SEC61A1, TUFM, AURKB, PSMD11, PDE12, RIOK2, POLR3C, NCAPG2, PFDN6, RPSA,
MRPL17, RAD51AP1, UFSP2, MRPL39, SNRPD3, LIG1, OXR1, SLC35B1, NUDT21, HNRNPM, PPIL4, OLA1, RRN3, MTHFD1, GPS1, GTF2F2, SF3B3, CENPP, COA3, CDC16, COQ5, PSMD4, TCF3, LRR1, FECH,
GFM2, POLR2G, ERCC6L, BRPF1, SAE1, TFAM, TPRKB, POLR3A, MCRS1, MTOR, USP36, SLC4A7, ELOF1, LIG3, SRSF6, MBTPS1, GMPS, COPS6, EFTUD2, MRPL11, XRN2, AQR, RRM2, HAUS5, NCAPH2,
SNRPA1, POLR2A, LSM11, METTL16, ENO1, TOP1, KEAP1, LSG1, URM1, GCLC, SRP54, YKT6, SPTSSA, SEC13, ILF2, DDX47, PRPF19, CEBPG, PGS1, DHPS, KRTAP4-11, PTCD3, POLR2E, GTF2IRD2B, RPS4X,
PPAN, SRSF7, PSMC2, PREB, MRPL35, H3C14, RPF2, RBM39, PSMB1, RUNX1, LCE1A, TFB2M, ATP5PF, COG4, SEC24B, RBM8A, GIP, PSMD13, SHQ1, DR1, ISCA2, GTF2A2, EXOC2, NDUFAF3, RPS29,
RNASEH2A, BANF1, H2AC7, ATP6V0B, KIF11, HMGCS1, CERS2, SETD2, SMNDC1, P4HA1, IMPDH2, DMAP1, TIMM10, IK, RPA1, SCO2, RRAGA, PLK4, TUBGCP2, CHMP7, CTDP1, TP53RK, SLC35A2, UGT2B11, NCAPD2,
TRIM28, CWC25, RBM28, CENPO, FANCA, CLASRP, BCAS2, MIS12, POTEJ, DNM2, TRA2B, RPS23, DHX29, EIF2AK4, ZNF574, ACOT7, EXOC3, SNRNP35, CENPQ, H2BC9, PCBP1, TAF6L, DDOST, MLX, MCM5,
RABGGTA, MCM7, ATP1A1, IGBP1, ISY1, TUT1, CENPI, NDUFB7, IWS1, MBNL1, CCDC47, ATP2A2, SUPV3L1, ZNHIT2, MRPL51, LUC7L3, SRRD, COASY, XAB2, SUPT16H, SENP6, MEF2D, CMTR1, TRRAP, SP1,
NSMCE2, ASCC3, TOMM40, NOL12, MRPL38, ACO2, ATP5F1A, APC2, NOPCHAP1, SPIDR, UBE3D, SUPT6H, SNRPD2, TIMM44, PTBP1, CHD8, ELP6, PPIL2, MRPS24, PRPF3, YWHAE, FNTA, ID2, ORC4, SF3B6,
NDUFS7, BRIX1, DDX6, FAM168A, SNAPC5, ELOB, PSMG3, MAEA, MAU2, GEMIN4, BTAF1, MRPS5, SNAPC1, CCAR1, TRMT10C, DDX21, RAMAC, MTPAP, TAF2, MRPS16, RAD51D, DNLZ, RUMY4, DHX8, PSMB2,
BUB3, TUBG1, FAU, EIF4G2, DNAJC9, PRELID1, CCNA2, FANCI, PMF1-BGLAP, SNRNP200, ABCF1, EIF2S3, ORC3, CAND1, SARS2, DDX1, INTS2, FBXO5, CARD8, CHORDC1, NEMP2, MAX, MSMO1, DHX37, ZBTB11,
MIS18BP1, SMARCE1, ROMO1, SRPRB, GEMIN7, QRSL1, EMC3, QARS1, CDC45, THOC3, RPL10A, TICRR, FAAP24, RFC3, UPF1, SNU13, NUDCD3, SASS6, CBFB, IRF8, NAPA, PRUNE1, TYMS, C1QBP, DBR1,
PPM1D, DCLRE1B, TSC1, IRF2BP2, DARS1, POP7, ZFP14, NME6, MRPS31, FAM86B1, CCT4, FDX2, DYNLRB1, BAP1, GEMIN8, SYS1, EFL1, SF3A1, NAF1, DPH3, SOD1, PSMD2, AP2M1, TEN1, AKR1B15,
ALG1L1P, GRPEL1, EIF2S2, EPRS1, LSM10, TTC27, TSR1, RHOA, CHCHD1, HNRNPK, HSPE1, SPRTN, RFC5, H3C8, COA5, UPF2, DDX10, ACTR6, LIPT1, TFEC, GTF2E2, GGTLC2, CYB5B, BRF2, SNAPC4,
RPL24, RNGTT, ZNF335, PGBD3, LDLR, CHN1, RPIA, ISCU, DAZAP1, GADD45B, EXOSC2, MRPL54, MTHFD1L, OXA1L, DDX20, CXCL1, ATP5MG, H2BC5, VPS25, UXT, MDN1, TFDP1, KAT7, TXN, SDAD1,
EIF4E, EIF4G1, OIP5, MRPL36, MED23, NFKB2, UBAP2L, ARHGAP11A, VMA21, SRP68, RACK1, RPA3, ZNF236, LDB1, CSTF2T, UGCG, TRNT1, COX4I1, KRTAP4-2, TAF12, BYSL, NUP88, SPI1, TOMM22, MMS19,
MRPL12, SRSF10, COX11, PDHA1, UTP11, TAS2R46, TOP2A, KIF2A, ACTR2, FKBP3, SUCLA2, PELP1, UQCRFS1, UBE2H, VEZF1, UBA5, PSMA3, PIM1, MSTO1, SUPT4H1, ATRIP, CIAO3, RBM17, GNA11, USP5,
PUS1, CPSF3, EIF3K, GTF2B, SSRP1, H2AC25, KMT2D, IPPK, RPS2, NELFA, SEH1L, PPP1R10, MDM2, RNF4, MPZ, PREPL, MRPS25, MED16, TXNRD1, MTMR6, FANCD2, PAFAH1B1, CEP350, ZBTB7A, USP3,
SFSWAP, SDHAF2, RBM12, DHX33, PSMC5, HJURP, BCS1L, PFDN1, NRDE2, RIOK1, SRP9, DHX15, SAP18, EGR2, NUP153, GSPT1, TBL3, CDC37, MRPL18, ARID1A, PHB2, SDCBP, YEATS4, UBE2L3, ALAD,
SAFB, TRPM7, XRCC2, MCM3, TAF8, LCE2A, FTSJ3, PLRG1, NMNAT1, AK2, TRMT6, WDR82, ABT1, RPTOR, NOLC1, EIF2B5, HSBP1, SMC1A, TBCE, ATP6V0D1, GNL1, WDR44, LSM12, RPS14, VCPIP1,
ACTR3C, TAF1C, COX20, SRSF11, KANSL3, ATIC, KRTAP5-11, ACTL6A, EIF6, VPS16, CCNH, PAK1IP1, CAD, ORC1, SYVN1, HAUS2

Screen: Cell-essential genes in MV4-11
Depleted genes were identified at a cutoff of FDR 20% (FDR < 0.2).
Cells: MV4-11 (Acute Myeloid Leukemia Cell Line)
Setup: Timecourse, 25 Days
Phenotype: cell proliferation
